CPC009 VCAP 6H-wortmannin-10.0
Homo sapiens, Enrichr library LINCS L1000 Chem Pert

Set type: genes differentially expressed after treatment with a drug or compound
Resource: https://clue.io/

Up-regulated or higher (33):
- ACTB (actin beta)
- ACTL8 (actin like 8)
- APOE (apolipoprotein E)
- ARID5B (AT-rich interaction domain 5B)
- BLK (BLK proto-oncogene, Src family tyrosine kinase)
- C1orf54 (chromosome 1 open reading frame 54)
- CANX (calnexin)
- CCNA2 (cyclin A2)
- CDC45 (cell division cycle 45)
- CLPX (caseinolytic mitochondrial matrix peptidase chaperone subunit X)
- CPLX2 (complexin 2)
- CSNK1G1 (casein kinase 1 gamma 1)
- CYTH2 (cytohesin 2)
- DSG2 (desmoglein 2)
- EPB41L2 (erythrocyte membrane protein band 4.1 like 2)
- EXD3 (exonuclease 3'-5' domain containing 3)
- GOLGA2 (golgin A2)
- GPER1 (G protein-coupled estrogen receptor 1)
- GREM2 (gremlin 2, DAN family BMP antagonist)
- HESX1 (HESX homeobox 1)
- LINC00588 (long independently transcribed non-coding RNA 588)
- MAN2B1 (mannosidase alpha class 2B member 1)
- NOTCH1 (notch receptor 1)
- NTRK2 (neurotrophic receptor tyrosine kinase 2)
- PKIG (cAMP-dependent protein kinase inhibitor gamma)
- PPARG (peroxisome proliferator activated receptor gamma)
- RHO (rhodopsin)
- SMARCA4 (SWI/SNF related BAF chromatin remodeling complex subunit ATPase 4)
- SORBS3 (sorbin and SH3 domain containing 3)
- SYK (spleen associated tyrosine kinase)
- XBP1 (X-box binding protein 1)
- ZWILCH (zwilch kinetochore protein)
- ZWINT (ZW10 interacting kinetochore protein)

Down-regulated or lower (32):
GATA1, HLA-DRA, C19orf53, EPS8L2, PSMG1, ENPP1, ICAM3, LSM14A, ITGA6, DPP6, CREBL2, CHMP6, DLEC1, HTR3A, CHRNA5, BRD3OS, FKBP4, GAPDH, GALR2, CCDC30, APBA2, NR2E3, KIF18B, EPS8, COPB2,
WASHC3, ITGA5, CDC14B, OR10J1, HTR2C, ATXN2L, ADAMTS8
